# Prestwick-674-3614

Organism: Homo sapiens
Source: Harmonizome dataset CMAP Signatures of Differentially Expressed Genes for Small Molecules
Set type: small molecule perturbation
Association: gene-small molecule associations by differential expression of gene following small molecule perturbation
Measurement: gene expression by microarray

Increased expression (99):
- ACAN (aggrecan)
- AMPD3 (adenosine monophosphate deaminase 3)
- APAF1 (apoptotic peptidase activating factor 1)
- APCS (amyloid P component, serum)
- AQP1 (aquaporin 1 (Colton blood group))
- B9D2 (B9 domain containing 2)
- BET1L (Bet1 golgi vesicular membrane trafficking protein like)
- BIN1 (bridging integrator 1)
- CACNA1D (calcium voltage-gated channel subunit alpha1 D)
- CALCA (calcitonin related polypeptide alpha)
- CALD1 (caldesmon 1)
- CCDC40 (coiled-coil domain 40 molecular ruler complex subunit)
- CCL5 (C-C motif chemokine ligand 5)
- CD36 (CD36 molecule (CD36 blood group))
- CHRNA2 (cholinergic receptor nicotinic alpha 2 subunit)
- COXFA4L2 (cytochrome c oxidase hypoxia associated subunit FA4L2)
- CPQ (carboxypeptidase Q)
- CTRB2 (chymotrypsinogen B2)
- CYP1A1 (cytochrome P450 family 1 subfamily A member 1)
- CYP26A1 (cytochrome P450 family 26 subfamily A member 1)
- CYTH4 (cytohesin 4)
- DIAPH2-AS1 (DIAPH2 antisense RNA 1)
- DOCK6 (dedicator of cytokinesis 6)
- DPY19L2P2 (DPY19L2 pseudogene 2)
- EFNB3 (ephrin B3)
- GDF5 (growth differentiation factor 5)
- GP1BA (glycoprotein Ib platelet subunit alpha)
- GRM1 (glutamate metabotropic receptor 1)
- HBS1L (HBS1 like translational GTPase)
- HEPH (hephaestin)
- HIF3A (hypoxia inducible factor 3 subunit alpha)
- HOXA11 (homeobox A11)
- HTR2A (5-hydroxytryptamine receptor 2A)
- IGHM (immunoglobulin heavy constant mu)
- IGLJ3 (immunoglobulin lambda joining 3)
- IL23A (interleukin 23 subunit alpha)
- INPP5B (inositol polyphosphate-5-phosphatase B)
- KCNMB1 (potassium calcium-activated channel subfamily M regulatory beta subunit 1)
- KLRD1 (killer cell lectin like receptor D1)
- KRT8 (keratin 8)
- LILRA2 (leukocyte immunoglobulin like receptor A2)
- LMO7 (LIM domain 7)
- LSS (lanosterol synthase)
- MARK4 (microtubule affinity regulating kinase 4)
- MAU2 (MAU2 sister chromatid cohesion factor)
- MED25 (mediator complex subunit 25)
- MFSD6 (major facilitator superfamily domain containing 6)
- MLXIPL (MLX interacting protein like)
- MORN1 (MORN repeat containing 1)
- MRTFA (myocardin related transcription factor A)
- MSLN (mesothelin)
- MYCL (MYCL proto-oncogene, bHLH transcription factor)
- NCAPH2 (non-SMC condensin II complex subunit H2)
- NF1 (neurofibromin 1)
- NFKBIL1 (NFKB inhibitor like 1)
- NUP214 (nucleoporin 214)
- OR1E1 (olfactory receptor family 1 subfamily E member 1)
- OR2H2 (olfactory receptor family 2 subfamily H member 2)
- OR7E24 (olfactory receptor family 7 subfamily E member 24)
- OSBPL10 (oxysterol binding protein like 10)
- OTOR (otoraplin)
- PALM (paralemmin)
- PARP3 (poly(ADP-ribose) polymerase family member 3)
- PDLIM7 (PDZ and LIM domain 7)
- PF4 (platelet factor 4)
- PHLDB1 (pleckstrin homology like domain family B member 1)
- PKP2 (plakophilin 2)
- PLA2G6 (phospholipase A2 group VI)
- PLAC1 (placenta associated 1)
- PLLP (plasmolipin)
- POU2F2 (POU class 2 homeobox 2)
- POU3F1 (POU class 3 homeobox 1)
- PRDM10 (PR/SET domain 10)
- PRKACA (protein kinase cAMP-activated catalytic subunit alpha)
- PRSS3 (serine protease 3)
- PSG4 (pregnancy specific beta-1-glycoprotein 4)
- RAB3B (RAB3B, member RAS oncogene family)
- RAD52 (RAD52 DNA repair protein)
- RHBG (Rh family B glycoprotein)
- RNF17 (ring finger protein 17)
- ROBO3 (roundabout guidance receptor 3)
- RUNX1 (RUNX family transcription factor 1)
- SHANK2 (SH3 and multiple ankyrin repeat domains 2)
- SLC11A1 (solute carrier family 11 member 1)
- SLC66A1 (solute carrier family 66 member 1)
- SRGAP3 (SLIT-ROBO Rho GTPase activating protein 3)
- STXBP5L (syntaxin binding protein 5L)
- SV2A (synaptic vesicle glycoprotein 2A)
- TCEAL2 (transcription elongation factor A like 2)
- TCL1B (TCL1 family AKT coactivator B)
- TMEM63A (transmembrane protein 63A)
- TNF (tumor necrosis factor)
- UMPS (uridine monophosphate synthetase)
- USP2 (ubiquitin specific peptidase 2)
- WNT10B (Wnt family member 10B)
- XPNPEP2 (X-prolyl aminopeptidase 2)
- ZNF154 (zinc finger protein 154)
- ZNF446 (zinc finger protein 446)
- ZNF862 (zinc finger protein 862)

Decreased expression (97):
- ACTL8 (actin like 8)
- AHNAK2 (AHNAK nucleoprotein 2)
- AIRE (autoimmune regulator)
- ALOX15 (arachidonate 15-lipoxygenase)
- ARHGEF17 (Rho guanine nucleotide exchange factor 17)
- AXIN1 (axin 1)
- BAG4 (BAG cochaperone 4)
- BAHCC1 (BAH domain and coiled-coil containing 1)
- C11orf21 (chromosome 11 open reading frame 21)
- CAPN5 (calpain 5)
- CGA (glycoprotein hormones, alpha polypeptide)
- CGREF1 (cell growth regulator with EF-hand domain 1)
- CHAC1 (ChaC glutathione specific gamma-glutamylcyclotransferase 1)
- CNNM4 (cyclin and CBS domain divalent metal cation transport mediator 4)
- CORT (cortistatin)
- COX6A2 (cytochrome c oxidase subunit 6A2)
- CRY2 (cryptochrome circadian regulator 2)
- CUZD1 (CUB and zona pellucida like domains 1)
- CXXC4 (CXXC finger protein 4)
- DGKE (diacylglycerol kinase epsilon)
- DNM1 (dynamin 1)
- DOC2A (double C2 domain alpha)
- DOK5 (docking protein 5)
- EPN1 (epsin 1)
- ERN2 (endoplasmic reticulum to nucleus signaling 2)
- FBXL7 (F-box and leucine rich repeat protein 7)
- GARRE1 (granule associated Rac and RHOG effector 1)
- GLDC (glycine decarboxylase)
- GLS2 (glutaminase 2)
- GNG4 (G protein subunit gamma 4)
- GSTCD (glutathione S-transferase C-terminal domain containing)
- H4C1 (H4 clustered histone 1)
- H4C6 (H4 clustered histone 6)
- HDAC5 (histone deacetylase 5)
- HDAC7 (histone deacetylase 7)
- HERC3 (HECT and RLD domain containing E3 ubiquitin protein ligase 3)
- HOXA4 (homeobox A4)
- HOXB2 (homeobox B2)
- IFNA17 (interferon alpha 17)
- INF2 (inverted formin 2)
- INKA2 (inka box actin regulator 2)
- INPP1 (inositol polyphosphate-1-phosphatase)
- ITIH2 (inter-alpha-trypsin inhibitor heavy chain 2)
- KCNN2 (potassium calcium-activated channel subfamily N member 2)
- KCTD17 (potassium channel tetramerization domain containing 17)
- KCTD7 (potassium channel tetramerization domain containing 7)
- KIF13B (kinesin family member 13B)
- KLF2 (KLF transcription factor 2)
- KRABD4 (KRAB domain containing 4)
- KRT15 (keratin 15)
- LIN7A (lin-7 cell polarity scaffold A)
- LOXL3 (lysyl oxidase like 3)
- METTL16 (methyltransferase 16, RNA N6-adenosine)
- MUL1 (mitochondrial E3 ubiquitin protein ligase 1)
- MVP (major vault protein)
- NALF1 (NALCN channel auxiliary factor 1)
- NDE1 (nudE neurodevelopment protein 1)
- NLRX1 (NLR family member X1)
- NME5 (NME/NM23 family member 5)
- OLFML2A (olfactomedin like 2A)
- ONECUT1 (one cut homeobox 1)
- PAQR6 (progestin and adipoQ receptor family member 6)
- PGR (progesterone receptor)
- PIP5K1C (phosphatidylinositol-4-phosphate 5-kinase type 1 gamma)
- PLEKHA6 (pleckstrin homology domain containing A6)
- POLH (DNA polymerase eta)
- PPP1R3C (protein phosphatase 1 regulatory subunit 3C)
- PRICKLE3 (prickle planar cell polarity protein 3)
- PRKAA2 (protein kinase AMP-activated catalytic subunit alpha 2)
- PRPH (peripherin)
- PUS7L (pseudouridine synthase 7 like)
- RAD54L2 (RAD54 like 2)
- ROM1 (retinal outer segment membrane protein 1)
- SDS (serine dehydratase)
- SERGEF (secretion regulating guanine nucleotide exchange factor)
- SLC5A5 (solute carrier family 5 member 5)
- SMARCD3 (SWI/SNF related BAF chromatin remodeling complex subunit D3)
- SPACA9 (sperm acrosome associated 9)
- SPON2 (spondin 2)
- SPRYD7 (SPRY domain containing 7)
- STARD5 (StAR related lipid transfer domain containing 5)
- TARP (TCR gamma alternate reading frame protein)
- TBL1Y (transducin beta like 1 Y-linked)
- TCTN2 (tectonic family member 2)
- TENT5C (terminal nucleotidyltransferase 5C)
- TMEM53 (transmembrane protein 53)
- TNFSF9 (TNF superfamily member 9)
- TRPV1 (transient receptor potential cation channel subfamily V member 1)
- TUBA3C (tubulin alpha 3c)
- USP19 (ubiquitin specific peptidase 19)
- VASH1 (vasohibin 1)
- YY2 (YY2 transcription factor)
- ZNF204P (zinc finger protein 204, pseudogene)
- ZNF350 (zinc finger protein 350)
- ZNF41 (zinc finger protein 41)
- ZNF532 (zinc finger protein 532)
- ZNF747 (zinc finger protein 747)
